LJP006 HCC515 24H-alvocidib-10
Homo sapiens, Enrichr library LINCS L1000 Chem Pert

Set type: genes differentially expressed after treatment with a drug or compound
Resource: https://clue.io/

Up-regulated or higher (221):
HGF, TSPAN6, FOS, PI3, IL7R, SLC39A6, TGFB1, AMFR, HLA-F, SFRP1, COL5A2, BSG, NOTCH3, SERPINA3, ME1, LYPLA1, TRBC1, SCPEP1, MEIS1, NDRG1, CD320, COL3A1, PLVAP, CLU, CXCL10,
ATP6AP1, CYBB, BACE2, GPM6A, TPP1, ASAH1, CTSA, HLA-C, CFB, BNIP3L, SELENOP, NKG7, STC1, LGALS3BP, CTSV, IFI6, CD9, MAN2B1, CD8A, JAM2, ANGPTL2, TRA2A, LAMP3, SFRP4, THBS4,
SLC67A1, CDC42, GALNS, CST7, NR1D2, LCN2, ALOX5AP, LGALS3, ENPP2, PROS1, CALD1, MXRA7, REEP5, KRT4, DSP, F13A1, EGFL6, ENPEP, ABCA1, PLAU, COL6A1, FMO2, CCNA1, ALG8, C2,
SPINK2, CTSB, CTBS, CADM1, COL18A1, LOC100272216, BBLN, RBP1, CYP2J2, COL1A2, PTPRC, SLC75A1, LDB2, PLAGL1, GPR137B, SYT1, SLIT2, SH3YL1, GUSBP3, SPARCL1, APOD, CP, CCL5, RSU1, LYN,
SRSF6, SPP1, TTC3, LRRC17, NQO2, DHCR7, CAST, CSTA, APLP2, IDS, LOC100170939, PPBP, IFITM1, RPL31, CD36, SSR4, ASPN, PGGHG, PDIA6, SCG2, EIF5A, AAMDC, DYNLT3, OLR1, ZNF91,
HLA-G, CFD, GM2A, THY1, FAM3C, TUSC3, CCL20, MMP9, ADD3, TYROBP, FGF13, MXRA5, GNLY, HLA-DQA1, SERPINF1, ECM1, MAFB, H1-2, ADGRF5, ITGAV, MFAP2, FOSB, ISYNA1, GSN, COL6A3,
GAA, HLA-DPB1, CHI3L1, TMEM47, IFITM2, ALDH6A1, GSTP1, SRD5A1, VDAC1, CTSC, CEACAM6, PDGFD, BEX1, IGFBP7, PLS3, COLEC12, SEL1L3, FRZB, HIP1, ECHDC2, GAP43, HTRA1, FRY, PIGT, PCOLCE2,
REL, EPHX1, ECM2, TRAC, ALDH5A1, LTBP1, CCL4, HCAR3, RGS5, AP3S1, PLXDC1, EPHA3, STT3A, GRN, PFKL, TM7SF2, NREP, TSPAN7, GPX3, TIMP3, SERPINA1, FGG, MYCN, CD84, HSD17B4,
IDUA, CILP, CTTN, EGR1, AOC1, AIF1, SMA4, ISG15, ADRB2, GPNMB, CTSW, FCER1G, MAGT1, AQP1, LAMP1, LAMP2, SKP1, SRPX, LGMN, FABP4, IFIT1

Down-regulated or lower (118):
- NFKBIA (NFKB inhibitor alpha)
- HSPA8 (heat shock protein family A (Hsp70) member 8)
- FBL (fibrillarin rRNA 2'-O-methyltransferase)
- CDC6 (cell division cycle 6)
- AHNAK (AHNAK nucleoprotein)
- RRP1B (ribosomal RNA processing 1B)
- RNPS1 (RNA binding protein with serine rich domain 1)
- SETX (senataxin)
- PLK2 (polo like kinase 2)
- ADGRG6 (adhesion G protein-coupled receptor G6)
- KRT18 (keratin 18)
- ZNF217 (zinc finger protein 217)
- MAFF (MAF bZIP transcription factor F)
- TMPO (thymopoietin)
- PEG10 (paternally expressed 10)
- USP1 (ubiquitin specific peptidase 1)
- PBK (PDZ binding kinase)
- ECT2 (epithelial cell transforming 2)
- DDIT4 (DNA damage inducible transcript 4)
- TOMM70 (translocase of outer mitochondrial membrane 70)
- UNG (uracil DNA glycosylase)
- TFAP2C (transcription factor AP-2 gamma)
- CENPF (centromere protein F)
- IRS2 (insulin receptor substrate 2)
- BTG1 (BTG anti-proliferation factor 1)
- ASPM (assembly factor for spindle microtubules)
- TXLNA (taxilin alpha)
- MRPL12 (mitochondrial ribosomal protein L12)
- BHLHE40 (basic helix-loop-helix family member e40)
- MKI67 (marker of proliferation Ki-67)
- TPM1 (tropomyosin 1)
- KLF10 (KLF transcription factor 10)
- DCK (deoxycytidine kinase)
- IMP3 (IMP U3 small nucleolar ribonucleoprotein 3)
- AURKA (aurora kinase A)
- SFN (stratifin)
- WAPL (WAPL cohesin release factor)
- RACGAP1 (Rac GTPase activating protein 1)
- BLCAP (BLCAP apoptosis inducing factor)
- TM4SF1 (transmembrane 4 L six family member 1)
- CCNA2 (cyclin A2)
- TIMM9 (translocase of inner mitochondrial membrane 9)
- CDC20 (cell division cycle 20)
- PLK1 (polo like kinase 1)
- CDCA4 (cell division cycle associated 4)
- SCAND1 (SCAN domain containing 1)
- IFI16 (interferon gamma inducible protein 16)
- UBE2I (ubiquitin conjugating enzyme E2 I)
- TMEM97 (transmembrane protein 97)
- PUM1 (pumilio RNA binding family member 1)
- ILF2 (interleukin enhancer binding factor 2)
- PDE4B (phosphodiesterase 4B)
- EAPP (E2F associated phosphoprotein)
- ATP1B1 (ATPase Na+/K+ transporting subunit beta 1)
- SIK1 (salt inducible kinase 1)
- SEC24B (SEC24 homolog B, COPII component)
- SACS (sacsin molecular chaperone)
- JCHAIN (joining chain of multimeric IgA and IgM)
- SERPINB5 (serpin family B member 5)
- HMGB2 (high mobility group box 2)
- NFIL3 (nuclear factor, interleukin 3 regulated)
- DTL (denticleless E3 ubiquitin protein ligase adapter)
- TRAPPC3 (trafficking protein particle complex subunit 3)
- WDR82 (WD repeat domain 82)
- SLC38A2 (solute carrier family 38 member 2)
- TCF12 (transcription factor 12)
- KRT15 (keratin 15)
- LSM6 (LSM6 homolog, U6 small nuclear RNA and mRNA degradation associated)
- KIF20A (kinesin family member 20A)
- MYC (MYC proto-oncogene, bHLH transcription factor)
- WEE1 (WEE1 G2 checkpoint kinase)
- MSLN (mesothelin)
- HNRNPA1 (heterogeneous nuclear ribonucleoprotein A1)
- CCNB2 (cyclin B2)
- RAB22A (RAB22A, member RAS oncogene family)
- KEAP1 (kelch like ECH associated protein 1)
- UCK2 (uridine-cytidine kinase 2)
- ATMIN (ATM interactor)
- SOX4 (SRY-box transcription factor 4)
- CDK7 (cyclin dependent kinase 7)
- KIF14 (kinesin family member 14)
- TOP2A (DNA topoisomerase II alpha)
- PDS5A (PDS5 cohesin associated factor A)
- CENPU (centromere protein U)
- SPINK1 (serine peptidase inhibitor Kazal type 1)
- ALDH1A1 (aldehyde dehydrogenase 1 family member A1)
- DKK1 (dickkopf Wnt signaling pathway inhibitor 1)
- NGDN (neuroguidin)
- DNAJB1 (DnaJ heat shock protein family (Hsp40) member B1)
- FEM1B (fem-1 homolog B)
- CDC42EP4 (CDC42 effector protein 4)
- CDC25A (cell division cycle 25A)
- IGFBP4 (insulin like growth factor binding protein 4)
- FOSL1 (FOS like 1, AP-1 transcription factor subunit)
- GGNBP2 (gametogenetin binding protein 2)
- BAG5 (BAG cochaperone 5)
- KIF2A (kinesin family member 2A)
- USP22 (ubiquitin specific peptidase 22)
- IER5 (immediate early response 5)
- TOB1 (transducer of ERBB2, 1)
- GAR1 (GAR1 ribonucleoprotein)
- ADNP (activity dependent neuroprotector homeobox)
- MED1 (mediator complex subunit 1)
- RGS2 (regulator of G protein signaling 2)
- PPP1R12A (protein phosphatase 1 regulatory subunit 12A)
- XBP1 (X-box binding protein 1)
- GAS2L1 (growth arrest specific 2 like 1)
- CSTF1 (cleavage stimulation factor subunit 1)
- CENPA (centromere protein A)
- PCNA (proliferating cell nuclear antigen)
- DLGAP5 (DLG associated protein 5)
- FEN1 (flap structure-specific endonuclease 1)
- TOB2 (transducer of ERBB2, 2)
- PSMG1 (proteasome assembly chaperone 1)
- PDCD10 (programmed cell death 10)
- CANT1 (calcium activated nucleotidase 1)
- RAB14 (RAB14, member RAS oncogene family)
- RAE1 (ribonucleic acid export 1)
